Gene set: OXSR1 knockdown 96h HCC515
Species: Homo sapiens
Database: Enrichr library L1000 Kinase and GPCR Perturbations
Set type: genes differentially expressed after knockdown, knockout, mutation or overexpression of the named gene
Resource: https://clue.io/

Up-regulated or higher (300):
CFAP45, PCBD1, NFATC1, PRKAG2, RASGRF1, PHLPP1, FOXL1, AKIRIN2-AS1, PYGO1, KNL1, HDLBP, PRKCD, CEP43, CCT8, UMPS, RBMS2, PRPH2, GJA9, SYDE1, OR5I1, ZNF783, RNF32, SEC24D, ANTXR1, HOXA2,
HERC6, TMPRSS15, RBM48, RIT2, STAT2, NF1, KCND1, IFT52, RNF40, CDK12, CACNA1G, H6PD, IQCE, CYP2C19, GM2A, CDKL3, HEXA-AS1, N4BP1, EIF6, ACSBG1, PHF8, CHST3, FLJ20712, COPS3, PPP2R2D,
SEMA4F, ART1, STRADA, MLNR, CNOT9, SPATA6L, DRC3, PKD2L2, LATS1, MAP4K2, H2AC16, PDZD7, CCDC40, C2CD3, WRAP53, VPS50, FER1L4, ZKSCAN8, NUP50, BUB1B, KCNJ5, MON2, IFT56, ANKRD40, OTUD4,
CPEB3, SUN1, NXPH4, PTPRJ, OBP2A, ANKMY1, PSMB1, FAM224A, SIX2, FAM186A, MPIG6B, H2AX, ADCK2, SMUG1, MRGBP, PHF14, TMEM212, GCGR, SLC24A1, REPS1, H2BC14, EXT1, BAIAP2L2, PPP1R2, SCN7A,
LMX1B, ZNF780B, COL1A1, NDUFA5, KDM4D, HDGFL3, ERC2-IT1, OR12D2, IRS4, SPTLC2, TBC1D29P, ERAP1, LUC7L2, CHPF2, UBA6, LMO1, ATG4B, NIN, GCM2, CDK5, H3C1, MEGF6, NCAM2, PARVA, PIK3C2G,
CREBZF, CFAP74, IFT46, AKAP9, KLHL25, GCDH, ABCF2, RPAP3, TMEM121, GJC1, TAS2R14, PAPPA2, HAUS5, FOXD3, GSN-AS1, PLCB2, CDK5R1, HCRTR1, CRYBA1, MDM2, TBX10, MEF2A, ITGB1, KIF2A, NPHP1,
TUBG2, MOSPD2, GGA2, PHLPP2, POU1F1, AP4E1, TIMELESS, MAGEC3, PRSS53, CD63, CARD14, KCNA4, TOP3A, GPT, RMDN3, ZNF696, LPA, SORBS3, CCPG1, ZBED4, SSH3, IKZF2, PSMC4, DOCK5, USH2A,
NPAT, SRC, QKI, DPP6, GPATCH4, VSX1, PACRG, MINAR1, NPY2R, B4GALNT1, BCO1, ZNF3, LRFN3, MYEF2, SLITRK2, ACKR2, INCENP, CORIN, FASLG, CCDC144A, RARS2, RRP1B, ZNF668, TEX41, IL19,
H2BC3, CBLB, IFNA2, ASMT, ADGB, CRHR2, MCM3AP, SLC5A2, DLX4, ARHGEF5, MFAP3L, TK2, ZNF37BP, CAPN2, CCDC30, CDK19, TUBGCP4, XPNPEP1, ZNF41, FKRP, TBC1D1, TCAF1, SAP30BP, GLT8D1, YIF1B,
OGFR, LOC647070, STAU1, CLEC16A, IFNW1, USP22, QSER1, ACVR1B, STAG3L4, HDAC3, EDRF1, ATG101, EIF2AK1, TBC1D2B, ZNF460, MBD2, CFAP44, RCN3, PCDH11X, MX2, PCMT1, IP6K1, IFT25, ALOX15, MRPL13,
SNX3, FKBP15, TRAM2, IFNA10, LOC441204, H2BC11, BTC, RHEB, LINC03124, FASTK, CDK13, TCOF1, ZNF471, DNAH3, ANKRD36BP2, KDSR, PSG1, CHST8, SLC66A1, SH3TC2, SP100, DYM, RCC1L, SP2, SMAD4,
KRTAP4-7, ZBTB39, PPEF2, DHDDS, BAZ1B, BTK, RTF1, SMO, GOSR2, CCDC170, OAZ1, ZNF197, PSG11, FOXC2, IQCK, TEX12, SLC25A30, E2F1, BTN2A3P, DRICH1, IGF2BP2, GRIN2C, RFX1, FER, METTL2B

Down-regulated or lower (300):
ACSBG2, ACTL7B, ADAMTS13, ADAMTSL4, ADRA1D, ADRA2B, ADRB1, AIRE, AKAP4, AKAP6, ALDOAP2, ALX4, AMELY, ARHGDIG, ARMCX4, ARR3, ASIC3, ATG10, ATOSB, AVPR2, BFSP2, BICDL1, BTBD7, C3orf36, C5AR2,
CA5A, CCDC134, CCDC9, CCR6, CDKL5, CEMP1, CFAP410, CIITA, CINP, CNNM1, COL19A1, COPS7A, CPT1A, CYP2A7P1, DBP, DCAF11, DCAF4, DCC, DDX1, DGCR6L, DHRS7, DHX34, DHX57, DLX6, DNM1,
DNM1L, DNMT3L, DOHH, DPF3, DRD2, DRD5, DUX4L8, EEF1A1, EML2, ENDOU, EPN1, EPS8L3, ESRRB, ETV3, EXD3, EXOG, FBXO24, FBXO40, FGF3, FKBP8, FOXE3, FOXP3, FRS3, G6PC2, GABRB2,
GABRR2, GAD2, GIPR, GJA8, GJD2, GK2, GLRA1, GMEB1, GNAS, GNAT1, GPR45, GPR6, GTF3C2, GTPBP8, GUCA1B, H1-1, H2AC4, H2AP, HLA-DOA, HMX1, HNF1A, HR, HRH2, HRH3, HTR1E,
HTR7, HYOU1, IDUA, IL12RB1, IL17A, IL2RA, IL3, IL36A, IL36R, IMPG2, INE1, INO80B, INPP5K, IQSEC2, IRGC, ITSN2, JPH3, JUN, KCNC4, KCNH1, KCNIP2, KCNK13, KCNK15, KCNQ3, KDM4C,
KIAA1654, KIF25-AS1, KIR2DL1, KLHL35, KLK15, KRT23, KRT33A, KRT35, L1CAM, LARGE1, LCMT2, LDHC, LINC02249, LLPH, LOC100131825, LOC100287483, LOC100288594, LOC100294145, LOC100506571, LOC51145, LOC730227, LRIT1, LRRC3, LRRFIP2, LTBP4,
LY6G6E, LYZL6, MAGEL2, MAP7D3, MAPK11, MAPK4, MAPRE3, MC5R, MIR600HG, MIR622, MKKS, MKRN7P, MOGS, MRTFA, MTHFR, MTMR10, MUC6, MYBPC3, MYCBP2, MYH7B, NCDN, NCR2, NOL10, NOP14-AS1, NPAS1,
NPDC1, NR6A1, NRG1, NRIP2, NUP188, NUP214, OBSCN, ONECUT2, OPA3, OPN1SW, OPRL1, OR10C1, OR1F2P, OR1G1, OR7C1, OSBPL7, OVOL2, OXCT2, OXSR1, PACC1, PAX9, PCDHA2, PCDHA5, PDE11A, PDHA2,
PHAF1, PIN1P1, PLA2G2E, PLA2G3, PLOD3, POLL, POM121L2, PPARD, PPIL6, PPP4R4, PRKACG, PRRG3, PSPN, PTPN21, PTPRN, PVT1, RABIF, RASGRP2, RBP3, RDH8, RGR, RNF186, RNF41, RORB, RPL10,
RPL21, RPL23A, RPL27, RPL32, RPL7A, RPL9, RPS10, RPS18, RPS20, RPS29, RPS3A, RPS4X, RPS6, RPSA, RREB1, RS1, RXRG, SARS1, SCN2B, SDK2, SH2D3C, SIRT5, SLC12A4, SLC14A2, SLC16A8,
SLC18A1, SLC19A4P, SLC38A7, SLC6A2, SLC7A4, SLC9A2, SLCO5A1, SMAD9, SOX1, SOX14, SP3P, SQSTM1, SSTR1, SUPT7L, SYNGR4, TAAR5, TACR1, TEX13A, TEX13B, THOC1, TLX2, TMEM151B, TMEM80, TNFRSF8, TNK2,
TNXB, TPRKB, TPT1, TRAPPC12, TRBV10-2, TRIM46, TTC27, TTC31, TUBGCP2, UTF1, VPS53, VPS9D1, VWA7, WDR48, YARS2, ZBP1, ZBTB22, ZBTB7A, ZFP2, ZNF205-AS1, ZNF550, ZNF613, ZNF787, ZNRF4, ZSWIM1
